Organism: Mus musculus
Source: Enrichr library Gene Perturbations from GEO
Set type: genes differentially expressed after knockdown, knockout, mutation or overexpression of the named gene
Resource: http://www.ncbi.nlm.nih.gov/geo/

Up-regulated or higher (311):
0610040B10Rik, 1110006E14RIK, 1600020E01Rik, 1700072H12Rik, 1700085D22Rik, 1700086O06Rik, 1700100M05Rik, 1700129O19Rik, 2010320M18Rik, 2210008F06Rik, 2310047K21Rik, 2410006H16Rik, 2610019N06Rik, 2810049E08Rik, 2810405F17Rik, 2810416G20Rik, 2900001G08Rik, 2900093K20Rik, 3110027N22Rik, 3110080E11Rik, 4930423K06Rik, 4930570G19Rik, 4933424C08Rik, 5031426D15Rik, 5430411C19Rik,
5730414N17Rik, 6330415B21Rik, 6430500C12Rik, 9030407P20Rik, 9330171B17Rik, 9830166K06Rik, A130012E19Rik, A230051N06Rik, A430108G06Rik, A930017M01Rik, A930041H05Rik, Aaas, Loricrin, Abcc8, Abi3bp, Ablim3, Ache, Adgrf5, AI414330, AI428898, AI836737, AI844685, AI854517, Aldh1a2, Aldh1a7,
Amdhd2, Amy1, Apcdd1, Armcx5, Asb5, Aspa, Atg10, Atosa, Atp13a5, Atp8b1, AW050198, B130052P14Rik, B230208B08Rik, B230303A05Rik, B3gnt9, BB319198, BC022960, BC030343, BC061194, C030014I23Rik, C2cd4c, C87122, C920006O11Rik, Carlr, Cc2d2a,
Cd83, Cdh1, Cdkl1, Cdpf1, Cela1, Celsr1, Cenpw, Cfap96, Ciart, Cirbp, Cldn5, Cln6, Cnga4, Cntln, Cpxm1, Cstad, Cxcl5, Cyp2f2, Cyp4x1, D630023F18Rik, D930002L09Rik, Dancr, Dbp, Ddx4, Deaf1,
Dhtkd1, Dipk1a, Dlx1, Dnaaf11, E130110O22Rik, Edn1, Efcab10, Efcab7, Eif2s3y, Eml2, Ephb6, Ercc3, Erdr1x, Erich6, Exoc3l4, Fam117a, Fam47e, Fam50a, Fbxl21, Fbxl4, Fgfbp3, Fkbp1b, Flywch2, Garin5a, Gask1b,
Gbp3, Gjb2, Gkn3, GM10114, Gm12371, Gm13446, Gm14399, Gm15706, Gm17586, GM20245, Gm2136, Gm2137, Gm2769, Gm38457, Gm4285, Gm4988, Gm6297, Gm7008, Gm8350, Gnat1, Gpr25, Gstt2, Gstz1, H2-Q6, H2-Q7,
Hddc2, Hes5, Hint2, Hmgb3, Hnrnpdl, Hook2, Hs3st1, Htra2, Hyi, Ifit1, Ifit3, Ifitm6, Iigp1, Il1rapl1, Inha, Insig1, Itm2a, Kctd16, Kdm4d, Klhl40, Krt12, Lemd1, Lin7b, Lmo4, LOC100047123,
LOC100504612, LOC100505161, LOC381765, LOC665506, Lrrcc1, Ltk, Lyrm9, Man2b2, Mansc1, Mbl2, Mdrl, Me3, Met, Mir100hg, Mir124-2hg, Mir425, Mirlet7d, Misp3, Mreg, Mtnap1, Myl9, Naglu, Ndp, Nme4, Nrarp,
Ntf3, Ntsr1, Nudt16, Nudt8, Nxpe4, Oasl2, Ofd1, Opalin, Optn, Oscp1, Pald1, Pam, Parn, Pcdh11x, Pdc, Pdzrn4, Pex39, Pigp, Pik3r5, Pir, Pla2g4e, Plch1, Ccn3, Plxnd1, Pnma1,
Pnma3, Ppfia3, Prg4, Prom1, Prss1, Prss12, Ptger3, Ptprr, Rab34, Rab42, Ramp3, Rapgefl1, Rasal1, Rasgef1b, Rbis, Rdh9, Reno1, Rfx5, Rgs13, Rhbdl1, Ripply2, Rnf208, Sag, Robo2, Rpap2,
Rsph9, S100a8, S100a9, Sdhaf1, Selenoo, Sfrp2, Shd, Slc17a5, Slc22a8, Slc25a31, Slc25a35, Slc26a2, Slc33a2, Slc38a5, Slc47a1, Slc6a20a, Slco1a4, Smim8, Snca, Snhg3, Snord104, Sox13, Spag1, Srebf1, St6gal2,
Sytl2, Tamm41, Tceanc, Tgtp1, Thbs3, Timmdc1, Tkfc, Tmem181b-ps, Tmem181c-ps, Tmem203, Tmem232, Tmem40, Tnnc1, Tnp2, Tsacc, Tspan4, Ttr, Tusc1, Txnrd3, Ubc, Uqcc5, Usp2, Vegfd, Vwf, Wsb1,
Zbtb11os1, Zbtb22, Zfand1, Zfand4, Zfp423, Zfp688, Zfp810, Zic1, Zic3, Zic5, Zkscan16

Down-regulated or lower (289):
Kcna5, Cfap300, Pdia4, Irf2bp2, Ifrd1, Defb11, Sema7a, Kcnk1, Ugt8a, Fam20a, Ptgs2, H2bc4, Serpinb8, Nefm, Adipor2, 2210408I21Rik, Hnrnph1, Tnfaip6, Tubb2b, Cdr2, Slc39a4, Slc18a2, Tmt1a3, Gpr17, Zfp189,
Sfpq, Nptx2, Stk26, Cdr1os, A530053G22Rik, 4930563J15Rik, Hspa5, Pde7b, Slc2a1, Tubb2a-ps2, Thbs4, Far1, Egr3, Gem, A930006K02Rik, Gramd1b, Mlf1, App, Zfp932, Serpina3g, Nr4a1, Adm, H2bc13, Ccn4, Ppp1r3c,
H3c15, Stip1, Hsph1, Med20, Arrdc2, Htr5b, Plekhf1, Rasd1, Sostdc1, Blnk, Aqp4, Nedd9, Rnf39, Synj2, Arc, Pcsk1, Ppp1r3g, AI415730, H3c14, Zfp935, Gpr68, Slc39a10, Doc2b, Paqr8, Fscn1,
Ptk2b, Folr1, Calhm2, Srp54b, Hes1, Cfap69, Atp10d, Hspa1a, Cldn2, Gm2824, Rhpn2, Prr5, Acer2, Dct, Manf, Fos, A2m, Trib2, Anln, Creld2, A730034C02, Sap30, Sec14l5, Slc5a3, Xdh,
Calr, Nts, Pdp1, Klk6, Wfdc2, Kdm7a, Klf9, Htra1, Polr3e, Iqgap2, Slc23a3, Chordc1, Bhlhe40, Dusp5, Pthlh, 4933431J24Rik, Egr2, Mab21l2, Slc35f3, Tmem151b, Hsp90b1, Dnajb5, Nfil3, Xbp1, Hspa4,
Hbs1l, Sh3rf2, Fgf18, Cbln4, Fabp7, Lman2l, Higd1c, Sema5b, Gadd45b, Ctla2a, Txnip, Pfkfb3, Serpinh1, Sbk1, Hspb1, Gse1, Fkbp5, Commd1, Zbtb40, Gmfb, Gm7334, Sgk1, Alox12b, Sgms2, Ormdl2,
Dusp4, Slc2a12, Lrrk2, Cd163, Aqp1, Ier3, Abcb7, 1500004A13Rik, Nebl, Inhba, Xlr4c, Zfp180, Pdia3, Hcrtr2, Etv5, 4930579P08Rik, Pierce1, Fam177a, Dep1, Gjb6, Mertk, Dnaja4, 6820431F20Rik, Slc36a1, Dusp14,
Islr2, Rnpep, Gfod1, Xlr3b, H4c3, Dmkn, Ctla2b, Gm3579, 2610034E01Rik, Dnajc3, Dleu2, AI314180, Ier5, Srsf10, Nptx1, Sik2, Gpt2, Ddit4, Steap1, Cd59a, Foxa2, Nostrin, Spred1, Maff, Fktn,
Cdkn1a, Depp1, Errfi1, Cryab, Baz1a, Csrnp1, 2310076G05Rik, Kcnj12, Irs2, Rin2, Gabpa, Enc1, Tent5a, Trim9, Ppid, H3c2, Tmem33, Dubr, 1200016E24RIK, Slc4a5, Popdc3, Sack1d, Sowaha, Fosl2, Ina,
Dlx6os1, Cbln2, Gadd45a, Dio2, Gan, Mfsd2a, Tnfrsf12a, Capsl, Tsc22d3, Zfp146, Nat8f5, Wnt2, Tmprss11a, Otub2, Chrna5, Hspa1b, Galnt9, Chtf8, Pglyrp1, Fosb, Ankrd45, Plin4, Bdnf, Rngtt, Jak2,
Dusp1, Gprin3, Crem, Crh, Sertad1, Rasgrp1, Camk1g, Slc7a14, Fastkd5, Gm19439, Dnajb11, Ly6a, Klf15, 9630050E16Rik, Serinc2, Emb, Kcnn2, Fmnl1, Plcl1, Tuba8, Ly6c1, Ca12, P4ha1, 3930401B19Rik, Nfkbia,
Pwwp3b, Homer1, Smim3, Tiparp, Scg2, Sdf2l1, Midn, Cpm, Hnrnpm, A130064L14RIK, Gpr88, Kcne2, Klf10, Egr4

Gene set: Appl2 KO mouse GSE25926 sample 852
Study: GSE25926
